# LINC00856-ASO_G0230417_01-DEGs

Organism: Homo sapiens
Source: Enrichr library FANTOM6 lncRNA KD DEGs
Set type: genes differentially expressed after knockdown, knockout, mutation or overexpression of the named gene
Resource: https://fantom.gsc.riken.jp/6/

Up-regulated or higher (124):
- ABL2 (ABL proto-oncogene 2, non-receptor tyrosine kinase)
- ADAMTS7P4 (ADAMTS7 pseudogene 4)
- ANKRD1 (ankyrin repeat domain 1)
- ATF5 (activating transcription factor 5)
- ATP6V1E1 (ATPase H+ transporting V1 subunit E1)
- BDH1 (3-hydroxybutyrate dehydrogenase 1)
- BRIX1 (biogenesis of ribosomes BRX1)
- C12orf75-AS1 (C12orf75 antisense RNA 1)
- CD163L1 (CD163 molecule like 1)
- CDC25A (cell division cycle 25A)
- CDC34 (cell division cycle 34, ubiquitin conjugating enzyme)
- CHCHD10 (coiled-coil-helix-coiled-coil-helix domain containing 10)
- CKB (creatine kinase B)
- CLDN1 (claudin 1)
- COLEC10 (collectin subfamily member 10)
- COMMD9 (COMM domain containing 9)
- CUL4B (cullin 4B)
- CWF19L1 (CWF19 like cell cycle control factor 1)
- DANCR (differentiation antagonizing non-protein coding RNA)
- DLL3 (delta like canonical Notch ligand 3)
- DOCK9 (dedicator of cytokinesis 9)
- DUSP10 (dual specificity phosphatase 10)
- DUSP5 (dual specificity phosphatase 5)
- EIF3E (eukaryotic translation initiation factor 3 subunit E)
- ENO2 (enolase 2)
- ESD (esterase D)
- EVI2A (ecotropic viral integration site 2A)
- EXOSC6 (exosome component 6)
- FABP4 (fatty acid binding protein 4)
- FAM99B (family with sequence similarity 99 member B)
- FGF5 (fibroblast growth factor 5)
- FSTL3 (follistatin like 3)
- G0S2 (G0/G1 switch 2)
- GAPLINC (gastric adenocarcinoma associated, positive CD44 regulator, long intergenic non-coding RNA)
- GCAT (glycine C-acetyltransferase)
- GET3 (guided entry of tail-anchored proteins factor 3, ATPase)
- GIPC3 (GIPC PDZ domain containing family member 3)
- GTPBP4 (GTP binding protein 4)
- HK2 (hexokinase 2)
- HNRNPA1L2 (heterogeneous nuclear ribonucleoprotein A1 like 2)
- IP6K3 (inositol hexakisphosphate kinase 3)
- KIF17 (kinesin family member 17)
- KRR1 (KRR1 small subunit processome component)
- KRT19 (keratin 19)
- KRT34 (keratin 34)
- KRT80 (keratin 80)
- KRTAP4-12 (keratin associated protein 4-12)
- LBX2 (ladybird homeobox 2)
- LIN9 (lin-9 DREAM MuvB core complex component)
- LINC00665 (long independently transcribed non-coding RNA 665)
- LOC124903002
- LPXN (leupaxin)
- LRRC45 (leucine rich repeat containing 45)
- LTA4H (leukotriene A4 hydrolase)
- LYL1 (LYL1 basic helix-loop-helix family member)
- LYN (LYN proto-oncogene, Src family tyrosine kinase)
- MAFB (MAF bZIP transcription factor B)
- MAMDC4 (MAM domain containing 4)
- MCAM (melanoma cell adhesion molecule)
- MELTF (melanotransferrin)
- MIR4449 (microRNA 4449)
- MOSPD1 (motile sperm domain containing 1)
- MTND2P28 (MT-ND2 pseudogene 28)
- NAMPT (nicotinamide phosphoribosyltransferase)
- NETO2 (neuropilin and tolloid like 2)
- NFE2L3 (NFE2 like bZIP transcription factor 3)
- NRROS (negative regulator of reactive oxygen species)
- NUP43 (nucleoporin 43)
- PDCD1LG2 (programmed cell death 1 ligand 2)
- PDCD7 (programmed cell death 7)
- PHTF2 (putative homeodomain transcription factor 2)
- PLEK2 (pleckstrin 2)
- PLEKHB2 (pleckstrin homology domain containing B2)
- PLPP2 (phospholipid phosphatase 2)
- PLS1 (plastin 1)
- PNMA8A (PNMA family member 8A)
- PODXL (podocalyxin like)
- POLR2B (RNA polymerase II subunit B)
- POLR3G (RNA polymerase III subunit G)
- PSTPIP2 (proline-serine-threonine phosphatase interacting protein 2)
- RAC2 (Rac family small GTPase 2)
- RAD54L (RAD54 like)
- RADX (RPA1 related single stranded DNA binding protein, X-linked)
- REC8 (REC8 meiotic cohesin complex component)
- RNF167 (ring finger protein 167)
- RNVU1-22 (RNA, variant U1 small nuclear 22)
- RPL13A (ribosomal protein L13a)
- RPL13AP20 (ribosomal protein L13a pseudogene 20)
- RPL13P12 (ribosomal protein L13 pseudogene 12)
- RPL23 (ribosomal protein L23)
- RPL23AP42 (ribosomal protein L23a pseudogene 42)
- RPL26P27 (ribosomal protein L26 pseudogene 27)
- RPL27 (ribosomal protein L27)
- RPP25 (ribonuclease P/MRP subunit p25)
- RPS3AP20 (RPS3A pseudogene 20)
- S100A2 (S100 calcium binding protein A2)
- SEMA6C (semaphorin 6C)
- SERPINB10 (serpin family B member 10)
- SERPINB2 (serpin family B member 2)
- SERPINB7 (serpin family B member 7)
- SH3BP5L (SH3 binding domain protein 5 like)
- SLC12A7 (solute carrier family 12 member 7)
- SLC28A3 (solute carrier family 28 member 3)
- SLC39A8 (solute carrier family 39 member 8)
- SMG8 (SMG8 nonsense mediated mRNA decay factor)
- SNORA26 (small nucleolar RNA, H/ACA box 26)
- SP140 (SP140 nuclear body protein)
- STRIP2 (striatin interacting protein 2)
- STX3 (syntaxin 3)
- TMPO-AS1 (TMPO antisense RNA 1)
- TONSL (tonsoku like, DNA repair protein)
- TRIM55 (tripartite motif containing 55)
- TRMT1 (tRNA methyltransferase 1)
- UCP2 (uncoupling protein 2)
- VDAC2 (voltage dependent anion channel 2)
- VPS9D1-AS1 (VPS9D1 antisense RNA 1)
- WDR74 (WD repeat domain 74)
- ZMAT2 (zinc finger matrin-type 2)
- ZNF114 (zinc finger protein 114)
- ZNF560 (zinc finger protein 560)
- ZNF738 (zinc finger protein 738)
- ZNF777 (zinc finger protein 777)
- ZNF850 (zinc finger protein 850)
- ZYG11A (zyg-11 family member A, cell cycle regulator)

Down-regulated or lower (230):
CFAP69, FKBP11, AP3B1, RAVER2, CPXM2, TIA1, GSDMD, FDFT1, PRR4, PODNL1, PELI2, XAF1, ANG, SENP7, VPS45, TTLL1, PARVB, KICS2, PEG10, HIBCH, GRIA1, H1-0, CLEC3B, LARP1B, LOC101927480,
GFPT2, ACSF3, NUP50-DT, ITPR2, SYT1, BEND6, LINC00856, PRH1-TAS2R14, RNF111, UBE2E3, THRA, DGLUCY, ZNF763, CEBPD, MRAS, CPED1, VAPA, SEPTIN10, LPCAT3, CDKAL1, NCOA1, SLC7A11, CHD9, TRAM2-AS1, GSAP,
MRPL1, ACKR3, IQCK, ASMTL, ZNF700, GLS, ZNF804A, IGFBP3, TAGLN, JAM2, BCLAF3, MCOLN2, PRORP, MIAT, NCKAP5, NUP98, SIRAL2, LYRM9, BUB1B, PPFIA1, SSBP2, KCNJ2, CRELD1, WDPCP, PCDH10,
PGLS-DT, AK5, SLC38A11, PPP3CA, HNRNPA2B1, PLPP3, SLC16A7, NEGR1, SAMD11, POLH, ENDOD1, LRP1B, MFAP4, EML4, GREM1, TRAK2, U2AF1L4, ARRDC3, SMIM14, MITF, ZMYM2, ZNF333, PABIR2, STK26, ALG10B,
EP400, C2orf42, LOC100130283, SULF1, THOC1, ABCA5, PTPRA, ZNRF1, RASL11A, FHL1, SAMD5, SUSD1, SDC4, HMCN1, PGAP1, POFUT3, NR2F1-AS1, ANXA11, SOCS2, AKT3, ANXA2R-AS1, TTC31, SMAD6, SUCO, C1orf21,
RUBCNL, DIO2, NAA35, ST3GAL2, DIAPH2, NNMT, H1-10, SETD5, ARSD, MED13, TRIB2, TSHZ1, ALDH1L2, LGALS3, KLHDC1, CXCL12, PLEKHM3, SH3BP5, POMT2, PRKG1, STMN2, RNASE4, CDNF, LOC101930112, ID4,
ST3GAL3, ELF1, PTGS1, OLFM2, PIM1, RNF150, TCF7L2, PTGIS, SNED1, ZNF133, KIZ, C5orf22, FAM20A, PTGR2, C12orf75, PITX1-AS1, FBXL8, SAMD4A, ABCC3, GALNT2, PARP11, ALDH1A1, MMP16, PDE4B, TMEM119,
NUBPL, AGTPBP1, MFSD6, MICU2, MBNL3, CXXC5, MAP2, LIN7A, PARP14, PEAR1, MXRA5, RIPOR2, MPDZ, ZNF112, LRRC51, MSH2, DNM1, ANKMY2, CTHRC1, DNAL4, TRAPPC6A, WNT2, HSF4, PHF12, FBXL17,
PTPN11, ACAN, PEX39, JAG1, PAWR, DHX40, EPB41L3, SKIC8, ZNF521, ABCA6, SLCO2A1, EGR1, ACE, CASTOR3P, LMOD1, SHTN1, SLFN11, IGFBP4, ADGRA3, FGF13, SLC25A51, NRDC, ZFP1, MTM1, EFEMP1,
LONP2, SNX4, PDK1, COL15A1, PCDH7
